# BRD-A19500257_geldanamycin_BT20_3_h_3.33_um

Organism: Homo sapiens
Source: Harmonizome dataset LINCS L1000 CMAP Signatures of Differentially Expressed Genes for Small Molecules
Set type: small molecule perturbation
Association: gene-small molecule associations by differential expression of gene following small molecule perturbation
Measurement: gene expression by L1000 assay

Increased expression (49):
- 1060P11.3
- ATP2A2 (ATPase sarcoplasmic/endoplasmic reticulum Ca2+ transporting 2)
- ATP6V0E1 (ATPase H+ transporting V0 subunit e1)
- BAG3 (BAG cochaperone 3)
- CD24 (CD24 molecule)
- CDC42BPA (CDC42 binding protein kinase alpha)
- CLGN (calmegin)
- CRELD2 (CRELD disulfide isomerase 2)
- CXCL5 (C-X-C motif chemokine ligand 5)
- DDIT3 (DNA damage inducible transcript 3)
- DDIT4 (DNA damage inducible transcript 4)
- DNAJA1 (DnaJ heat shock protein family (Hsp40) member A1)
- DNAJB1 (DnaJ heat shock protein family (Hsp40) member B1)
- DNAJB9 (DnaJ heat shock protein family (Hsp40) member B9)
- FOLR1 (folate receptor alpha)
- HERPUD1 (homocysteine inducible ER protein with ubiquitin like domain 1)
- HMGCS1 (3-hydroxy-3-methylglutaryl-CoA synthase 1)
- HSP90B1 (heat shock protein 90 beta family member 1)
- HSPA1A (heat shock protein family A (Hsp70) member 1A)
- HSPA5 (heat shock protein family A (Hsp70) member 5)
- HSPA6 (heat shock protein family A (Hsp70) member 6)
- HSPA8 (heat shock protein family A (Hsp70) member 8)
- HSPH1 (heat shock protein family H (Hsp110) member 1)
- HYOU1 (hypoxia up-regulated 1)
- IGKV1-5 (immunoglobulin kappa variable 1-5)
- LMO4 (LIM domain only 4)
- LPL (lipoprotein lipase)
- MAGT1 (magnesium transporter 1)
- MANF (mesencephalic astrocyte derived neurotrophic factor)
- ODC1 (ornithine decarboxylase 1)
- PDE4DIP (phosphodiesterase 4D interacting protein)
- PDIA6 (protein disulfide isomerase family A member 6)
- PFKFB3 (6-phosphofructo-2-kinase/fructose-2,6-biphosphatase 3)
- PLOD2 (procollagen-lysine,2-oxoglutarate 5-dioxygenase 2)
- POLG2 (DNA polymerase gamma 2, accessory subunit)
- PPIB (peptidylprolyl isomerase B)
- RAD9A (RAD9 checkpoint clamp component A)
- RGS1 (regulator of G protein signaling 1)
- RPL10 (ribosomal protein L10)
- RPS11 (ribosomal protein S11)
- RRAGD (Ras related GTP binding D)
- SDF2L1 (stromal cell derived factor 2 like 1)
- SLC27A3 (solute carrier family 27 member 3)
- SULT1C2 (sulfotransferase family 1C member 2)
- TARP (TCR gamma alternate reading frame protein)
- TNS1 (tensin 1)
- XBP1 (X-box binding protein 1)
- ZDHHC6 (zDHHC palmitoyltransferase 6)
- ZNF91 (zinc finger protein 91)

Decreased expression (33):
- DUSP1 (dual specificity phosphatase 1)
- GTPBP8 (GTP binding protein 8)
- IER3 (immediate early response 3)
- CCND1 (cyclin D1)
- DKK3 (dickkopf Wnt signaling pathway inhibitor 3)
- CLU (clusterin)
- SNAI2 (snail family transcriptional repressor 2)
- IL7R (interleukin 7 receptor)
- PID1 (phosphotyrosine interaction domain containing 1)
- CCN1 (cellular communication network factor 1)
- FCER1A (Fc epsilon receptor Ia)
- HES1 (hes family bHLH transcription factor 1)
- NID1 (nidogen 1)
- IGF1 (insulin like growth factor 1)
- CPB1 (carboxypeptidase B1)
- FGFR3 (fibroblast growth factor receptor 3)
- SPARC (secreted protein acidic and cysteine rich)
- SLC6A8 (solute carrier family 6 member 8)
- NEFL (neurofilament light chain)
- P3H2 (prolyl 3-hydroxylase 2)
- SGCB (sarcoglycan beta)
- THBS1 (thrombospondin 1)
- CD93 (CD93 molecule)
- RARRES2 (retinoic acid receptor responder 2)
- ZMAT3 (zinc finger matrin-type 3)
- TYMS (thymidylate synthetase)
- KRT15 (keratin 15)
- SEPTIN10 (septin 10)
- PDGFRA (platelet derived growth factor receptor alpha)
- CCN2 (cellular communication network factor 2)
- ACTG2 (actin gamma 2, smooth muscle)
- FRZB (frizzled related protein)
- ACTA2 (actin alpha 2, smooth muscle)
